# CPC015 ASC 24H-sulpiride-10.0

Organism: Homo sapiens
Source: Enrichr library LINCS L1000 Chem Pert
Set type: genes differentially expressed after treatment with a drug or compound
Resource: https://clue.io/

Up-regulated or higher (45):
- ARL6IP4 (ARF like GTPase 6 interacting protein 4)
- L1CAM (L1 cell adhesion molecule)
- KCTD20 (potassium channel tetramerization domain containing 20)
- TGM1 (transglutaminase 1)
- CTSB (cathepsin B)
- TGM2 (transglutaminase 2)
- QKI (QKI, KH domain containing RNA binding)
- CCNC (cyclin C)
- ATP6V0B (ATPase H+ transporting V0 subunit b)
- MRM1 (mitochondrial rRNA methyltransferase 1)
- HTR3A (5-hydroxytryptamine receptor 3A)
- LIPA (lipase A, lysosomal acid type)
- TCF20 (transcription factor 20)
- PPP1R14B (protein phosphatase 1 regulatory inhibitor subunit 14B)
- ADAMTS7 (ADAM metallopeptidase with thrombospondin type 1 motif 7)
- E2F3 (E2F transcription factor 3)
- EBP (EBP cholestenol delta-isomerase)
- PRNP (prion protein (Kanno blood group))
- KRIT1 (KRIT1 ankyrin repeat containing)
- KCNJ12 (potassium inwardly rectifying channel subfamily J member 12)
- RNASEH2A (ribonuclease H2 subunit A)
- HSPG2 (heparan sulfate proteoglycan 2)
- NRXN2 (neurexin 2)
- PPFIBP2 (PPFIB scaffold protein 2)
- RPUSD2 (RNA pseudouridine synthase domain containing 2)
- HAVCR1 (hepatitis A virus cellular receptor 1)
- KCTD3 (potassium channel tetramerization domain containing 3)
- NRIP3 (nuclear receptor interacting protein 3)
- ZNF395 (zinc finger protein 395)
- LAIR2 (leukocyte associated immunoglobulin like receptor 2)
- SLC29A1 (solute carrier family 29 member 1 (Augustine blood group))
- CLEC16A (C-type lectin domain containing 16A)
- PTPN6 (protein tyrosine phosphatase non-receptor type 6)
- PAH (phenylalanine hydroxylase)
- LRP3 (LDL receptor related protein 3)
- APEH (acylaminoacyl-peptide hydrolase)
- DTNA (dystrobrevin alpha)
- PPP2R3C (protein phosphatase 2 regulatory subunit B''gamma)
- ITPKC (inositol-trisphosphate 3-kinase C)
- DLD (dihydrolipoamide dehydrogenase)
- ITPR1 (inositol 1,4,5-trisphosphate receptor type 1)
- CREB1 (cAMP responsive element binding protein 1)
- PEBP1 (phosphatidylethanolamine binding protein 1)
- ARPC2 (actin related protein 2/3 complex subunit 2)
- PDE4DIP (phosphodiesterase 4D interacting protein)

Down-regulated or lower (85):
AAGAB ABCA12 ABCA2 ABCC6 ADAM17 ADGRE5 ADPRM AMT AMZ2 AP4E1 APC2 APOC4 ARMH3 ASAP3 ASCL1 ASGR2 ASPH ATP2B3 BLCAP BRD3 C1QBP C2 C6orf47 CACYBP CBX8
CCDC25 CCDC91 CD14 CEACAM5 CHKA CMA1 CMAS CMPK1 CNOT3 CNOT4 COLGALT2 COPS2 CORO1A CPNE3 CREB1 CRIPT CYLD DOCK2 DYNC2LI1 ELAVL4 ELP4 ERBB2 ESRRA FAM120A FBXO24
FHL1 FLJ11292 FOXG1 FPR2 FRS2 GRN HOXA5 IKBKB IL17RC ITGB3 JADE2 KAZN LHX1 MAPK9 METRN MISP NAXD NPBWR2 NR2F6 PDLIM1 PLS1 PNLIPRP2 POLG2 PSMD2 RARB
RBM15B SKP1 SNCA ST3GAL6 TBP TCAF1 TOP2A ZMYM2 ZNF79 ZNF821
